Set: GW842166X
Species: Homo sapiens
Database: Enrichr library Proteomics Drug Atlas 2023
Set type: proteins whose abundance changes after treatment with a compound
Resource: https://www.nature.com/articles/s41587-022-01539-0

Up-regulated or higher (145):
- ANKRD26 (ankyrin repeat domain 26)
- FKBP4 (FKBP prolyl isomerase 4)
- ZFP1 (ZFP1 zinc finger protein)
- C7 (complement C7)
- PSPH (phosphoserine phosphatase)
- ZNF518B (zinc finger protein 518B)
- TMEM222 (transmembrane protein 222)
- NAPEPLD (N-acyl phosphatidylethanolamine phospholipase D)
- TOX2 (TOX high mobility group box family member 2)
- GLRX5 (glutaredoxin 5)
- CTTNBP2 (cortactin binding protein 2)
- CNBP (CCHC-type zinc finger nucleic acid binding protein)
- LPIN1 (lipin 1)
- TMOD2 (tropomodulin 2)
- ANKRD39 (ankyrin repeat domain 39)
- VSIR (V-set immunoregulatory receptor)
- PPAT (phosphoribosyl pyrophosphate amidotransferase)
- MTERF1 (mitochondrial transcription termination factor 1)
- MIER3 (MIER family member 3)
- GMPR (guanosine monophosphate reductase)
- MSANTD3 (Myb/SANT DNA binding domain containing 3)
- CYB5B (cytochrome b5 type B)
- PAFAH1B2 (platelet activating factor acetylhydrolase 1b catalytic subunit 2)
- TMCO4 (transmembrane and coiled-coil domains 4)
- MRPS23 (mitochondrial ribosomal protein S23)
- IFITM3 (interferon induced transmembrane protein 3)
- SCAPER (S-phase cyclin A associated protein in the ER)
- EPHA4 (EPH receptor A4)
- TTC39A (tetratricopeptide repeat domain 39A)
- MYBPC2 (myosin binding protein C2)
- WDR20 (WD repeat domain 20)
- ZSWIM7 (zinc finger SWIM-type containing 7)
- THOC7 (THO complex subunit 7)
- NOP10 (NOP10 ribonucleoprotein)
- CILP2 (cartilage intermediate layer protein 2)
- LMBRD1 (LMBR1 domain containing 1)
- DGKD (diacylglycerol kinase delta)
- TFDP2 (transcription factor Dp-2)
- MOCOS (molybdenum cofactor sulfurase)
- HDAC1 (histone deacetylase 1)
- PLA2G6 (phospholipase A2 group VI)
- OMA1 (OMA1 zinc metallopeptidase)
- DUOX1 (dual oxidase 1)
- SRGAP3 (SLIT-ROBO Rho GTPase activating protein 3)
- GNAI2 (G protein subunit alpha i2)
- STRAP (serine/threonine kinase receptor associated protein)
- PXN (paxillin)
- ZFP36L1 (ZFP36 like 1 zinc finger CCCH-type)
- NAF1 (nuclear assembly factor 1 ribonucleoprotein)
- RPE (ribulose-5-phosphate-3-epimerase)
- ACTBL2 (actin beta like 2)
- DCAF10 (DDB1 and CUL4 associated factor 10)
- ALDH8A1 (aldehyde dehydrogenase 8 family member A1)
- WDR24 (WD repeat domain 24)
- KDF1 (keratinocyte differentiation factor 1)
- CAPNS1 (calpain small subunit 1)
- TICRR (TOPBP1 interacting checkpoint and replication regulator)
- TRMT10A (tRNA methyltransferase 10A)
- MYOM2 (myomesin 2)
- PLEKHG3 (pleckstrin homology and RhoGEF domain containing G3)
- TATDN2 (TatD DNase domain containing 2)
- RAB27B (RAB27B, member RAS oncogene family)
- N4BP2 (NEDD4 binding protein 2)
- NDUFA11 (NADH:ubiquinone oxidoreductase subunit A11)
- RPL30 (ribosomal protein L30)
- RAET1G (retinoic acid early transcript 1G)
- CTNND2 (catenin delta 2)
- YTHDC1 (YTH N6-methyladenosine RNA binding protein C1)
- FKBP1A (FKBP prolyl isomerase 1A)
- SLC3A2 (solute carrier family 3 member 2)
- MTCH2 (mitochondrial carrier 2)
- TCTN3 (tectonic family member 3)
- SNTB1 (syntrophin beta 1)
- SNX10 (sorting nexin 10)
- CLN3 (CLN3 lysosomal/endosomal transmembrane protein, battenin)
- SAMD12 (sterile alpha motif domain containing 12)
- YBX3 (Y-box binding protein 3)
- FRMD6 (FERM domain containing 6)
- OGFOD3 (2-oxoglutarate and iron dependent oxygenase domain containing 3)
- ZBED5 (zinc finger BED-type containing 5)
- XBP1 (X-box binding protein 1)
- PGK1 (phosphoglycerate kinase 1)
- ARPC1B (actin related protein 2/3 complex subunit 1B)
- TMEM200A (transmembrane protein 200A)
- ZNRF2 (zinc and ring finger 2)
- PNPO (pyridoxamine 5'-phosphate oxidase)
- UROS (uroporphyrinogen III synthase)
- MLST8 (MTOR associated protein MLST8)
- DZIP3 (DAZ interacting zinc finger protein 3)
- TMPO (thymopoietin)
- TTC17 (tetratricopeptide repeat domain 17)
- LRFN4 (leucine rich repeat and fibronectin type III domain containing 4)
- SEC61A1 (SEC61 translocon subunit alpha 1)
- MIB2 (MIB E3 ubiquitin protein ligase 2)
- PRPS1 (phosphoribosyl pyrophosphate synthetase 1)
- IGFBP6 (insulin like growth factor binding protein 6)
- MRPS18C (mitochondrial ribosomal protein S18C)
- RNF168 (ring finger protein 168)
- ZMPSTE24 (zinc metallopeptidase STE24)
- DTNB (dystrobrevin beta)
- SON (SON DNA and RNA binding protein)
- KLHDC2 (kelch domain containing 2)
- FBXW7 (F-box and WD repeat domain containing 7)
- RASSF3 (Ras association domain family member 3)
- RUNDC1 (RUN domain containing 1)
- WDR18 (WD repeat domain 18)
- PRDX3 (peroxiredoxin 3)
- HYAL2 (hyaluronidase 2)
- PLCD1 (phospholipase C delta 1)
- SLC25A33 (solute carrier family 25 member 33)
- ATP9A (ATPase phospholipid transporting 9A)
- BZW1 (basic leucine zipper and W2 domains 1)
- NFYA (nuclear transcription factor Y subunit alpha)
- RPL37A (ribosomal protein L37a)
- GSE1 (Gse1 coiled-coil protein)
- PTPN21 (protein tyrosine phosphatase non-receptor type 21)
- IP6K2 (inositol hexakisphosphate kinase 2)
- CKAP4 (cytoskeleton associated protein 4)
- SLC29A1 (solute carrier family 29 member 1 (Augustine blood group))
- GALNT5 (polypeptide N-acetylgalactosaminyltransferase 5)
- HAPLN3 (hyaluronan and proteoglycan link protein 3)
- RASSF5 (Ras association domain family member 5)
- HMGB2 (high mobility group box 2)
- PIP (prolactin induced protein)
- NAPB (NSF attachment protein beta)
- LMF1 (lipase maturation factor 1)
- FPGS (folylpolyglutamate synthase)
- SLC43A2 (solute carrier family 43 member 2)
- CDKN1A (cyclin dependent kinase inhibitor 1A)
- TRIM7 (tripartite motif containing 7)
- METTL26 (methyltransferase like 26)
- HNRNPA2B1 (heterogeneous nuclear ribonucleoprotein A2/B1)
- SEL1L3 (SEL1L family member 3)
- DNAH1 (dynein axonemal heavy chain 1)
- MISP3 (MISP family member 3)
- SETD5 (SET domain containing 5)
- RGN (regucalcin)
- PTPRB (protein tyrosine phosphatase receptor type B)
- KMT2B (lysine methyltransferase 2B)
- CCDC150 (coiled-coil domain containing 150)
- TMEM70 (transmembrane protein 70)
- OCIAD1 (OCIA domain containing 1)
- KITLG (KIT ligand)
- KLK7 (kallikrein related peptidase 7)
- LRRK1 (leucine rich repeat kinase 1)

Down-regulated or lower (142):
- AASS (aminoadipate-semialdehyde synthase)
- ABCA13 (ATP binding cassette subfamily A member 13)
- ABCC5 (ATP binding cassette subfamily C member 5)
- ABRACL (ABRA C-terminal like)
- ACTN3 (actinin alpha 3)
- ADIRF (adipogenesis regulatory factor)
- AGPAT2 (1-acylglycerol-3-phosphate O-acyltransferase 2)
- AMD1 (adenosylmethionine decarboxylase 1)
- ANKRD22 (ankyrin repeat domain 22)
- ANKRD44 (ankyrin repeat domain 44)
- ANTXR1 (ANTXR cell adhesion molecule 1)
- APBA3 (amyloid beta precursor protein binding family A member 3)
- ARG2 (arginase 2)
- ARHGAP28 (Rho GTPase activating protein 28)
- ARL8B (ARF like GTPase 8B)
- ARMCX5 (armadillo repeat containing X-linked 5)
- ATP7A (ATPase copper transporting alpha)
- AXIN1 (axin 1)
- BBS2 (Bardet-Biedl syndrome 2)
- BDNF (brain derived neurotrophic factor)
- C1GALT1C1 (C1GALT1 specific chaperone 1)
- C2CD2L (C2CD2 like)
- CAPN5 (calpain 5)
- CC2D2A (coiled-coil and C2 domain containing 2A)
- CCDC88A (coiled-coil and HOOK domain protein 88A)
- CDK10 (cyclin dependent kinase 10)
- CLCN3 (Cl-/H+ antiporter 3)
- CLK1 (CDC like kinase 1)
- CMC1 (C-X9-C motif containing 1)
- CNTLN (centlein)
- COQ10B (coenzyme Q10B)
- CRYM (crystallin mu)
- CUL7 (cullin 7)
- DCLRE1A (DNA cross-link repair 1A)
- DCLRE1C (DNA cross-link repair 1C)
- DIPK1A (divergent protein kinase domain 1A)
- DMTN (dematin actin binding protein)
- DNAH14 (dynein axonemal heavy chain 14)
- DOLPP1 (dolichyldiphosphatase 1)
- DPY30 (dpy-30 histone methyltransferase complex regulatory subunit)
- DUSP6 (dual specificity phosphatase 6)
- EDEM3 (ER degradation enhancing alpha-mannosidase like protein 3)
- EIF4EBP2 (eukaryotic translation initiation factor 4E binding protein 2)
- ENPP5 (ectonucleotide pyrophosphatase/phosphodiesterase family member 5)
- ERVMER34-1 (endogenous retrovirus group MER34 member 1, envelope)
- FBXL15 (F-box and leucine rich repeat protein 15)
- FBXL3 (F-box and leucine rich repeat protein 3)
- FBXO33 (F-box protein 33)
- FBXW5 (F-box and WD repeat domain containing 5)
- FBXW9 (F-box and WD repeat domain containing 9)
- FDFT1 (farnesyl-diphosphate farnesyltransferase 1)
- FGFR4 (fibroblast growth factor receptor 4)
- FIG4 (FIG4 phosphoinositide 5-phosphatase)
- FOXP1 (forkhead box P1)
- FXR1 (FMR1 autosomal homolog 1)
- GAS2L1 (growth arrest specific 2 like 1)
- GRHL1 (grainyhead like transcription factor 1)
- HECA (HECA ribonucleoprotein granule regulator)
- HELB (DNA helicase B)
- HSF2 (heat shock transcription factor 2)
- IER3IP1 (immediate early response 3 interacting protein 1)
- IMPA2 (inositol monophosphatase 2)
- INPP4B (inositol polyphosphate-4-phosphatase type II B)
- INPP5K (inositol polyphosphate-5-phosphatase K)
- ITFG1 (integrin alpha FG-GAP repeat containing 1)
- KCTD21 (potassium channel tetramerization domain containing 21)
- KCTD6 (potassium channel tetramerization domain containing 6)
- KDM5D (lysine demethylase 5D)
- KLHL8 (kelch like family member 8)
- KPNA5 (karyopherin subunit alpha 5)
- LPGAT1 (lysophosphatidylglycerol acyltransferase 1)
- LTBR (lymphotoxin beta receptor)
- LYRM1 (LYR motif containing 1)
- MARCHF6 (membrane associated ring-CH-type finger 6)
- MEX3C (mex-3 RNA binding family member C)
- MID2 (midline 2)
- MINDY3 (MINDY lysine 48 deubiquitinase 3)
- MON1A (MON1 vesicular trafficking associated A)
- MYO15A (myosin XVA)
- NPTN (neuroplastin)
- NSUN3 (NOP2/Sun RNA methyltransferase 3)
- OASL (2'-5'-oligoadenylate synthetase like)
- PACSIN1 (protein kinase C and casein kinase substrate in neurons 1)
- PDE4A (phosphodiesterase 4A)
- PHACTR2 (phosphatase and actin regulator 2)
- PIK3AP1 (phosphoinositide-3-kinase adaptor protein 1)
- PIP4P2 (phosphatidylinositol-4,5-bisphosphate 4-phosphatase 2)
- PITX2 (paired like homeodomain 2)
- PKD2 (polycystin 2, transient receptor potential cation channel)
- PLEK (pleckstrin)
- POLR2I (RNA polymerase II subunit I)
- POT1 (protection of telomeres 1)
- PRMT6 (protein arginine methyltransferase 6)
- RABIF (RAB interacting factor)
- RFXANK (regulatory factor X associated ankyrin containing protein)
- RNASEL (ribonuclease L)
- RUBCN (rubicon autophagy regulator)
- SCD (stearoyl-CoA desaturase)
- SCYL3 (SCY1 like pseudokinase 3)
- SET (SET nuclear proto-oncogene)
- SFR1 (SWI5 dependent homologous recombination repair protein 1)
- SGSH (N-sulfoglucosamine sulfohydrolase)
- SHKBP1 (SH3KBP1 binding protein 1)
- SIAE (sialic acid acetylesterase)
- SLC6A8 (solute carrier family 6 member 8)
- SNRPC (small nuclear ribonucleoprotein polypeptide C)
- STX2 (syntaxin 2)
- STXBP6 (syntaxin binding protein 6)
- SUCO (SUN domain containing ossification factor)
- SUPT7L (SPT7 like, STAGA complex subunit gamma)
- SYDE1 (synapse defective Rho GTPase activating protein 1)
- SYNE1 (spectrin repeat containing nuclear envelope protein 1)
- TAF1B (TATA-box binding protein associated factor, RNA polymerase I subunit B)
- TENT2 (terminal nucleotidyltransferase 2)
- TIAM2 (TIAM Rac1 associated GEF 2)
- TM2D3 (TM2 domain containing 3)
- TMCC3 (transmembrane and coiled-coil domain family 3)
- TMEM184A (transmembrane protein 184A)
- TMEM87B (transmembrane protein 87B)
- TMUB2 (transmembrane and ubiquitin like domain containing 2)
- TNFAIP8 (TNF alpha induced protein 8)
- TRAF5 (TNF receptor associated factor 5)
- TRIM15 (tripartite motif containing 15)
- TYW2 (tRNA wybutosine-synthesizing protein 2)
- UBE2E2 (ubiquitin conjugating enzyme E2 E2)
- UBL5 (ubiquitin like 5)
- UNC13C (unc-13 homolog C)
- VMA21 (vacuolar ATPase assembly factor VMA21)
- WASF3 (WASP family member 3)
- WWC3 (WWC family member 3)
- YOD1 (YOD1 deubiquitinase)
- ZBTB3 (zinc finger and BTB domain containing 3)
- ZC3H12A (zinc finger CCCH-type containing 12A)
- ZC4H2 (zinc finger C4H2-type containing)
- ZG16B (zymogen granule protein 16B)
- ZNF14 (zinc finger protein 14)
- ZNF337 (zinc finger protein 337)
- ZNF503 (zinc finger protein 503)
- ZNF557 (zinc finger protein 557)
- ZNF57 (zinc finger protein 57)
- ZNF76 (zinc finger protein 76)
- ZRSR2 (zinc finger CCCH-type, RNA binding motif and serine/arginine rich 2)
